CPC004 VCAP 6H-amsacrine-10.0
Homo sapiens, Enrichr library LINCS L1000 Chem Pert

Set type: genes differentially expressed after treatment with a drug or compound
Resource: https://clue.io/

Up-regulated or higher (207):
AP2B1, LAP3, ATP5F1C, ATP2A3, TRIB3, UBOX5, GULP1, NRSN2, ARID1A, ARL4C, KCNJ12, BTN3A2, FGA, GTF2H2B, NTRK2, ZNF821, KDSR, AK1, SYK, DHRS7, ABCA5, DCUN1D4, ACYP2, GAPDH, ATP13A1,
CACNA1D, AOC2, PDIA6, ANKRA2, GDF10, SQOR, NTHL1, PNOC, CDC20, PPP1R9A, CHRNB1, AGO2, AKT1, CARD8, BLTP1, NRTN, HADHA, JPT2, ABL1, ARHGEF4, DKFZP434A062, COMT, ZWINT, AUTS2, BCL2L13,
DCAF11, HSPA13, ATP2B3, DPAGT1, HNRNPL, NOP14-AS1, DYNLL1, XBP1, ZNF768, PUDP, ST3GAL6, DUSP7, PMM2, CXCR6, DCLK1, HRAS, NOTCH1, CDKN2D, CERS4, GYPA, CCR1, ABCA6, KRT84, TCOF1, ARHGEF3,
AZIN1, CALU, FLT1, CNPPD1, NR4A3, PSMB10, FOXG1, CT62, ATP13A3, DPT, DGUOK, ART1, ITGB3, CD47, MRPL20, LEPR, CLEC10A, ARMC6, RAD51C, ALDH18A1, CHD8, ASPH, G3BP1, ZWILCH, SNHG32,
HLF, ARMC8, CLEC11A, MAP4K5, TAX1BP1, AICDA, COIL, HEMK1, RNH1, SND1-IT1, LFNG, LHCGR, CA5BP1, APOOL, ALOX5AP, CAV2, MLN, GHR, IKZF4, HEXB, IGFBP2, FLNA, OR7A5, NFKBIA, EHD1,
ATP2B2, EPB41L3, HPCAL1, PMPCA, STAC, IPO5, CXCL9, DOCK2, EPS8, GGT1, POLR1C, ETF1, DXO, CARTPT, KATNB1, CEP57, PNLIPRP2, ATF2, H2AC11, CIB2, MYC, ENTPD4, CD3E, CIAO1, KCND3,
BFSP2, RARB, CLEC4A, DAG1, CBX3, LOXL3, WWOX, CEP76, DDX27, C6orf62, PAX8, HTR5A, ABLIM1, DYRK2, NR2F6, ANXA11, CCDC106, KHSRP, ADK, CLDN7, ESR1, PPIA, EIF4E, CD84, CYTH1,
ATXN10, CLDND1, PKIG, ATP6V0B, CARS1, PKP3, CDC5L, ARID5B, CCNA2, TMEM267, FAS, AQP1, SPAG7, EPRS1, HNRNPD, RHPN1-AS1, CASP1, ARPC4, JAG1, ZNF83, BCL10, EIF3B, AKR1C3, RAP1GAP, DYNC1LI1,
CNOT1, LONRF3, EIF2AK2, PGGT1B, HABP4, ATP5F1D, PYY

Down-regulated or lower (121):
- ACTL7B (actin like 7B)
- ACTL8 (actin like 8)
- ADK (adenosine kinase)
- ADRA1A (adrenoceptor alpha 1A)
- AKR7A3 (aldo-keto reductase family 7 member A3)
- AKT2 (AKT serine/threonine kinase 2)
- ANKRD10 (ankyrin repeat domain 10)
- APAF1 (apoptotic peptidase activating factor 1)
- ARHGAP28 (Rho GTPase activating protein 28)
- ASAP2 (ArfGAP with SH3 domain, ankyrin repeat and PH domain 2)
- ASB1 (ankyrin repeat and SOCS box containing 1)
- ATG12 (autophagy related 12)
- ATP5MJ (ATP synthase membrane subunit j)
- AURKA (aurora kinase A)
- BABAM2 (BRISC and BRCA1 A complex member 2)
- BAD (BCL2 associated agonist of cell death)
- BAHCC1 (BAH domain and coiled-coil containing 1)
- C2CD2 (C2 calcium dependent domain containing 2)
- CALB2 (calbindin 2)
- CBLB (Cbl proto-oncogene B)
- CD84 (CD84 molecule)
- CD86 (CD86 molecule)
- CDC42EP2 (CDC42 effector protein 2)
- CDK10 (cyclin dependent kinase 10)
- CDKL5 (cyclin dependent kinase like 5)
- CDR1 (cerebellar degeneration related 1)
- CENPA (centromere protein A)
- CENPS (centromere protein S)
- CEP135 (centrosomal protein 135)
- CHPT1 (choline phosphotransferase 1)
- CHRM3 (cholinergic receptor muscarinic 3)
- CLOCK (clock circadian regulator)
- CNIH1 (cornichon family member 1)
- COA1 (cytochrome c oxidase assembly factor 1)
- COG7 (component of oligomeric golgi complex 7)
- COL19A1 (collagen type XIX alpha 1 chain)
- COL4A3 (collagen type IV alpha 3 chain)
- COL5A1 (collagen type V alpha 1 chain)
- CR2 (complement C3d receptor 2)
- CRHR2 (corticotropin releasing hormone receptor 2)
- CRLF2 (cytokine receptor like factor 2)
- CROCC (ciliary rootlet coiled-coil, rootletin)
- CROCCP3 (CROCC pseudogene 3)
- CSF2RA (colony stimulating factor 2 receptor subunit alpha)
- CSNK1G1 (casein kinase 1 gamma 1)
- CYB5B (cytochrome b5 type B)
- DAXX (death domain associated protein)
- DDX3X (DEAD-box helicase 3 X-linked)
- DEFB1 (defensin beta 1)
- DFFA (DNA fragmentation factor subunit alpha)
- DICER1 (dicer 1, ribonuclease III)
- DLGAP1 (DLG associated protein 1)
- DRD2 (dopamine receptor D2)
- EIF2B3 (eukaryotic translation initiation factor 2B subunit gamma)
- ESS2 (ess-2 spliceosome associated protein)
- EXOSC4 (exosome component 4)
- EZR (ezrin)
- FBXO11 (F-box protein 11)
- FERMT2 (FERM domain containing kindlin 2)
- FGF18 (fibroblast growth factor 18)
- FGFR2 (fibroblast growth factor receptor 2)
- GAPDH (glyceraldehyde-3-phosphate dehydrogenase)
- GCAT (glycine C-acetyltransferase)
- GLRX2 (glutaredoxin 2)
- GPATCH3 (G-patch domain containing 3)
- GPLD1 (glycosylphosphatidylinositol specific phospholipase D1)
- GPR161 (G protein-coupled receptor 161)
- GRID2 (glutamate ionotropic receptor delta type subunit 2)
- GTF2A1 (general transcription factor IIA subunit 1)
- GYS1 (glycogen synthase 1)
- HADH (hydroxyacyl-CoA dehydrogenase)
- HINT1 (histidine triad nucleotide binding protein 1)
- HNRNPH2 (heterogeneous nuclear ribonucleoprotein H2)
- HSPA1A (heat shock protein family A (Hsp70) member 1A)
- IFT74 (intraflagellar transport 74)
- IL16 (interleukin 16)
- INF2 (inverted formin 2)
- ING1 (inhibitor of growth family member 1)
- ITIH3 (inter-alpha-trypsin inhibitor heavy chain 3)
- ITIH4 (inter-alpha-trypsin inhibitor heavy chain 4)
- KARS1 (lysyl-tRNA synthetase 1)
- KCNJ14 (potassium inwardly rectifying channel subfamily J member 14)
- KRT14 (keratin 14)
- KRT8P12 (keratin 8 pseudogene 12)
- LGI1 (leucine rich glioma inactivated 1)
- MAPKAPK2 (MAPK activated protein kinase 2)
- MYL9 (myosin light chain 9)
- NIBAN1 (niban apoptosis regulator 1)
- NPC1 (NPC intracellular cholesterol transporter 1)
- NPY4R (neuropeptide Y receptor Y4)
- NRAS (NRAS proto-oncogene, GTPase)
- NUP93 (nucleoporin 93)
- NUS1P3 (NUS1 pseudogene 3)
- OXCT1 (3-oxoacid CoA-transferase 1)
- PDGFRL (platelet derived growth factor receptor like)
- PKLR (pyruvate kinase L/R)
- PRELP (proline and arginine rich end leucine rich repeat protein)
- PSMG1 (proteasome assembly chaperone 1)
- QTGAL (queuosine-tRNA galactosyltransferase)
- QTMAN (queuosine-tRNA mannosyltransferase)
- RECK (reversion inducing cysteine rich protein with kazal motifs)
- REEP4 (receptor accessory protein 4)
- RGS10 (regulator of G protein signaling 10)
- SMNDC1 (survival motor neuron domain containing 1)
- SPTAN1 (spectrin alpha, non-erythrocytic 1)
- STAT5B (signal transducer and activator of transcription 5B)
- TM4SF1 (transmembrane 4 L six family member 1)
- TRAPPC6A (trafficking protein particle complex subunit 6A)
- URI1 (URI1 prefoldin like chaperone)
- VAT1 (vesicle amine transport 1)
- VIPAS39 (VPS33B interacting protein, apical-basolateral polarity regulator, spe-39 homolog)
- VPS26C (VPS26 endosomal protein sorting factor C)
- WASF3 (WASP family member 3)
- WDR26 (WD repeat domain 26)
- YRDC (yrdC N6-threonylcarbamoyltransferase domain containing)
- ZC2HC1C (zinc finger C2HC-type containing 1C)
- ZNF783 (zinc finger protein 783)
- ZNF79 (zinc finger protein 79)
- ZNHIT2 (zinc finger HIT-type containing 2)
- ZNHIT3 (zinc finger HIT-type containing 3)
- ZNHIT6 (zinc finger HIT-type containing 6)
